# TAC3

Organism: Homo sapiens
Source: Harmonizome dataset CM4AI KOLF21J CRISPRi Gene Perturbation Atlas
Set type: gene perturbation
Association: gene-gene perturbation associations by differential expression of gene A following perturbation of gene B
Measurement: gene expression by RNA-seq

tachykinin 3. This gene encodes a member of the tachykinin family of secreted neuropeptides. The encoded protein is primarily expressed in the central and peripheral nervous system and functions as a neurotransmitter. This protein is the ligand for the neurokinin-3 receptor. This protein is also expressed in the outer syncytiotrophoblast of the placenta and may be associated with pregnancy-induced hypertension and pre-eclampsia. Mutations in this gene are associated with normosmic hypogonadotropic hypogonadism. Alternate splicing results in multiple transcript variants. [provided by RefSeq, May 2010] (NCBI Entrez Gene Database, 6866)

Increased expression (270):
LBHD1, SERPINE1, HORMAD1, PNMA5, TBX15, CXorf65, KCNJ4, SLC22A13, ARHGAP36, APOA2, NFAM1, ANKRD34A, SLC35G5, CELA3B, RAET1G, KLHL34, GJA5, FGF23, PARP3, DNAJC5B, FGD2, SCGN, SLC26A3, HCRTR1, TTC21A,
ADGB, PTGER2, SMIM5, GRM2, CHTF8, KRTAP13-4, ZC2HC1B, DCST1, IRX1, IRX5, OTX1, NRGN, SGK2, TMEM213, FAM161B, NR4A3, TMEM82, TREML1, NAA11, PRDM16, SLC35G6, GRP, C2orf78, CSNK2A3, GSTT2,
PRR29, SLC10A5, ANGPTL6, FAM90A12, EIF2S3B, TMOD4, GBP1, ALX4, ACER1, SLC2A2, SLC2A7, PAPOLB, MIOX, PCP4L1, LY6K, H2BC1, SQOR, CSNK2A2IP, SPMAP2L, CIMIP2B, SPMIP10, SPMIP9, THSD8, SPMIP3, CPHXL,
TMEM225B, DEFB131B, TMEM275, FAM228A, TRPA1, C4orf50, CYP3A4, PTP4A1, MEOX2, COL6A6, OLAH, THPO, VSX2, MTNR1B, OAS3, ACOT1, IZUMO1, CXCL14, NHLRC4, MROH5, TUBA4B, ASIC4, GDF7, GPR83, TIMD4,
ALG10B, CCR3, EXOC3L1, GJD2, MYH15, PVRIG, IFITM10, AQP3, TBPL2, RSPH10B, MPZL2, MFSD6L, C2CD4C, FCN3, LMOD2, P2RY13, CCL17, VWA3A, PRSS54, IL11, TEKT1, HOPX, PLA1A, EMP1, PCDHGB4,
MAB21L3, TSLP, S100Z, EBLN1, CPSF4L, CST7, ANKRD61, TIGD3, ADAM7, MRLN, SULT2A1, KCNF1, DNAJB13, GAGE10, ARHGAP20, FIBIN, BCL2A1, C22orf31, CYP2C19, KCNJ15, PDCD1LG2, GSTA3, NTN5, RERGL, LCP2,
ATP10B, LHX2, IFNK, PSG3, INSL6, TTC36, TGM7, NTSR2, LAMB3, FGF10, TG, POU3F2, ACKR2, SUN3, SP100, C20orf144, MDGA1, DAND5, VSTM1, CHRM4, POU3F4, CRYBA1, RAB24, PDGFRA, ATP11C,
GDF5, HTR1E, NUTM1, GPR149, VCX, PRDM6, RPN2, C2CD2, ICE1, ANKRD28, ASCC1, ARL6IP4, UBC, ASXL2, ATPSCKMT, NDUFAF1, TJP3, ZXDB, TRAPPC11, TTI1, IRS4, ULBP3, FYB2, MLIP, LRP4,
LIF, MAPK15, SARM1, RHCE, SEMA3B, HADHA, SMCO2, GLB1L, GPR78, TMEM25, DARS1, MKKS, ARAF, TOMM5, ZNF496, TCF4, SIRAL2, RBBP5, BARD1, FHOD1, OTUD1, TSNAX, TNMD, CMTM3, FAM86B2,
SERTAD1, PARD6B, SDS, CCDC159, DMGDH, ALDH5A1, KHDRBS1, ZSCAN29, SEPTIN9, GCFC2, AZIN1, PDCD6, RND2, JUND, ZNF71, TTC32, ENTPD7, PHOSPHO2, TMED3, IFT43, PUS1, OTUB1, STK17B, AKAP17A, DBR1,
SDHAF4, RET, SNTG1, LAGE3, SETD7, RAB3A, TMEM91, RPL10, NUP98, PSMC1, KMT5A, SMAD9, IRS1, ATP6V0E1, SMIM13, SEMA4C, GINS3, CAD, TMEM126B, SNRNP48

Decreased expression (142):
RASA2 ZFP3 SEMG1 TFAP2E FOXP2 PCSK1 BMPR1B SPAM1 DUSP15 RIMBP2 PRAP1 GIP DNAH8 CD248 NOTO ZNF284 SV2B MROH6 FNDC1 SPATA32 CD226 GNG3 ABHD1 PSORS1C2 EPHX4
ZNF534 GJA10 PTGER3 P2RY8 CDH10 MEIS1 EEF2KMT MEPE ZNF221 MTMR11 GDPD3 HLA-DMB CFP OR2A7 TMEM272 F5 AP4B1 ZNF681 NDUFC1 ADAMTSL4 ZNF763 SLC16A13 CDAN1 C8orf76 TRIM38
CDC42EP3 PARP14 ABCC6 NBAS GNE SBF2 ZNF658 CST6 CREB3L2 PEAK1 DRC10 ELFN1 SLC34A2 BEX1 IL17RE ZNF786 HDIP1 SPACA6 ATP6V0D1 CAMK1 CXXC1 MTO1 ANGPTL7 SPAG1 ACTRT3
RPS6KL1 ROR1 BCORL1 UBL7 MTSS1 SLC25A18 RNF126 ABLIM2 RNF146 ATP6V0A4 ICOSLG GAL3ST4 PWWP3B SERF1A FKBP11 UBQLN4 BUB3 GHITM HSPA12A IFI27L1 SLC37A4 VPS13B GOLGA8B FPGT HTRA3
ZNF365 MINDY4 PIH1D2 LIFR GADD45G RAB30 GPATCH8 CHST13 TNFAIP2 FAM169A HIPK2 SLC35B3 NOPCHAP1 PTPN18 FAM185A ALPL NEIL3 FSD1 MYH14 TMC5 MED28 BCLAF1 DCDC1 ZNF691 TDRD5
PAQR4 STAC3 CDK3 UAP1L1 CFD RPGRIP1 PSME3IP1 TBC1D32 TRPT1 STK11 STK17A NHERF2 ATG10 HS3ST2 ACSBG1 TRAK1 MOAP1
